AB-97-BI36_10uM
Homo sapiens, Harmonizome dataset NIBR DRUG-seq U2OS MoA Box Gene Expression Profiles

Dose=10uM, N-[4-(dimethylamino)phenyl]-N'-hydroxyoctanediamide (Novartis, 46205757)

Link: https://pubchem.ncbi.nlm.nih.gov/compound/46205757
Set type: drug perturbation
Association: gene-drug perturbation associations by differential expression of gene following drug perturbation
Measurement: gene expression by RNA-seq

Increased expression (785):
CYP4F2, MT2A, MT1E, MT1X, TIMP1, DHRS2, IRGM, CLU, RPS5, RPL3L, BLVRB, RPL28, RPS18, COX6A1, TMPRSS9, ISG15, GSTP1, CCDC85B, CYP4F3, RPL18, POLR2L, TUBB4B, ATP6V0B, ELOB, MICA,
RPL8, SLC25A21, STMN4, CCN2, CSF3, CDC20, TMEM205, EEF1D, GAST, PRDX1, RPL31, JPT1, FABP4, HBA2, FAM89B, OAZ1, CKB, HSPA1A, PIKFYVE, TNFSF9, RPS10, PLK3, ASMTL, AVPI1, NOSIP,
MRPL41, MMP10, UPP1, GPX4, UBB, MRPL13, PHLDA2, TUBB2B, ZNRD2, CSRP1, ZNHIT1, NDUFB10, UBL5, IFI30, OTOP2, CARHSP1, NANS, RPL19, ARID5A, MAP2K3, SYNGR2, SDC4, NAA38, RPL23, UBA52,
FTCD, DNAH3, SQSTM1, CBR1, TIMP2, RPL36, DYNLL2, EGFL7, PGP, AAMDC, CITED2, ATP5MC3, PPDPF, FLNC, RPS15, SF3B5, DCXR, APRT, CPA4, ELOF1, HPCAL1, CIAO2B, RNF181, THEM6, VGF,
RHOF, PCSK1N, A1BG, TUBA1A, SLC5A5, FBXW5, IGSF8, RPS19, GRB2, CALY, MYL12B, REEP6, TTC9B, ANTKMT, MFGE8, ARC, MSRB1, TUSC2, GNB1L, DISP3, LRWD1, AREG, PLCD1, RPL18A, MRPL55,
EFNA3, CRYM, UNCX, RPL38, HBA1, TXNL4A, RPS2, SERPINE1, POLR2F, SRXN1, MYL12A, KLC3, IFT22, ATP5F1D, FSCN1, ALAD, CHST8, CARD19, FHOD1, TXNDC17, CDC37, SLC39A3, SNRPD2, TUBB2A, FAU,
PPM1J, CCND3, RPL35, ADRM1, EZR, HDAC3, LOC112694756, MT1F, COX4I1, OSER1, POLR2H, BOLA2B, RNASEH2A, TXNIP, MAP1LC3B, ATOX1, STMN2, EHD1, KCNQ2, ZNF593, MAFF, PSMD2, IMPDH2, SHD, PARP16,
GABRD, CHPF, IER3, NPPC, PUSL1, RIMKLA, PRPH2, CHGA, HS3ST6, OAZ2, CIB1, UBE2S, DEF8, MAPK8IP2, GRN, METRN, RHOB, ATG101, LGALS1, COPE, RRAS, PNPLA2, MT1H, CGREF1, ROGDI,
EGR4, PCMT1, RNF114, SOD2, ATG2A, SNCB, RGS3, MAPT, HES6, DAPK3, INTS11, UBE2QL1, RAB24, BCL2L12, PPP3CA, COL26A1, PSME2, EMD, GCAT, TUBA4A, APLP2, SPANXN3, RHOC, UFD1, ETHE1,
DUSP12, RPL32, LMNA, RNASEH2C, METRNL, SPSB2, RAB3A, ACOT7, ARG2, SEC14L5, RPL36AL, ARL4D, RPS25, HAP1, NDUFV1, EPHB6, PRR20G, ANKRD1, XKR7, RPLP2, TUFM, RACK1, SYP, RUVBL2, GDE1,
RNASET2, NAA10, PTPN1, VDAC2, SYN1, ATP6V0D1, RUNDC3A, RNF24, MPV17L2, NR4A1, PSMA5, PRKCG, CYSRT1, COX5A, STC1, CALN1, MCL1, TCN2, POLR3H, GOLGA7B, KCTD17, RNASE7, FBH1, COXFA4L3, HMOX2,
LGALS3, CDPF1, ACAA1, EIF4A3, CTSB, PPP1R1A, NFKBIE, MSX2, VKORC1, ID1, ACTG1, MC5R, ATP5F1B, SCYL1, DCTN3, EHBP1L1, EIF3L, HTR3A, MAP3K14, JMJD4, NDUFA11, N4BP3, KCNN1, C1QL1, GADD45B,
RGS16, ZNF114, PGF, SREBF1, DNAI1, KATNB1, DUSP2, SNAP29, GM2A, R3HCC1, HSP90AA1, WRAP53, SIRT2, NDUFV3, HBEGF, MKNK2, NDUFB9, IER2, PLEKHB2, CIAO1, RPL27, ADCK5, PMM1, ASB6, ATF3,
LIN37, NPC1L1, TMEM120B, PSMD3, MGST3, DAGLB, RPL10L, COX5B, C1QL2, HES7, TMEM198, HLA-DMA, EGR2, HLA-A, MIDN, TMEM160, ING1, CAMKV, CDK2AP2, ERCC2, CRLF1, FGFBP3, TPRN, ARRDC4, TACC1,
TOM1L2, PIM3, PI4K2A, SPATA2L, METTL23, RRAD, UBALD2, AGFG2, CBX4, MRPS34, SERTAD1, SLC1A4, BCR, ABTB1, RPL10A, DUSP5, ZDHHC11B, TAF10, CCDC13, PLIN3, ETV5, MAP1LC3B2, ATP5PF, MFSD12, TSPAN33,
MARK4, MITF, ZMAT4, SLC2A3, NEURL1, KCNG1, RNF138, TOMM20, PRKD2, DFFA, PLAT, AFTPH, ETFB, CCDC134, TALDO1, RPS26, ROPN1L, RPL7A, SLC25A4, ACSL3, MT3, CBARP, ARFGAP1, SLC17A7, SAR1A,
PSMB9, EBNA1BP2, INKA1, ABCB1, ENO2, SARAF, MDH2, UQCRH, RPL26, FAM229B, PPP2R5B, RSPH1, FLNB, RNF126, C19orf81, SMARCD2, ARL14, DUSP7, POMGNT2, CRISPLD2, USP35, SYT5, PEX16, TCF15, EIF4EBP2,
GDAP1L1, TAGLN3, PLAUR, PTRH1, NXF1, ASAH1, TUBB4A, CLTB, SLC25A39, MAPK8IP1, ARSA, EPHB3, ZMYND19, PLCXD2, PPP1R3C, NCAM1, SLC25A11, TFIP11, LRRC26, PPP1R12C, BCAS4, CEP131, RAB20, MAFK, GPAA1,
PINK1, MT1G, PAEP, NPRL2, TBCC, TENT5B, PPY, DLL3, GAPDH, RDH12, YPEL4, CHST12, YKT6, IPO13, PNKD, NQO2, A4GALT, C19orf73, GGA1, CYSTM1, PSMG3, DVL1, HEXIM1, PLEKHO2, WIPI2,
RAET1L, RPL22, CRK, NIT1, HPCAL4, CDKN2D, COX6B1, BEX2, KLF2, PIP4P1, THSD1, EXOSC4, PSMD12, RPL29, FXYD7, DGCR6L, SERPINB2, NDUFA2, SLC12A4, ABCA7, MAX, ALPK3, GIPC1, MRPL36, SLC6A3,
NDUFA3, FLYWCH1, XIRP1, KHK, TRAPPC3, CCDC28B, DHDH, TMEM184B, FBL, SUN1, C11orf96, SEC11C, PRADC1, ACOT1, GBP2, MUC2, LCMT1, FOXO1, PLEKHF1, PI3, RPL37A, SIRT7, STUB1, SOX8, TMOD1,
CDK5R2, ZNF235, PDZD7, TPI1, PGPEP1, RPL37, TAC4, PMAIP1, PFDN5, ANG, NGFR, OBSL1, PIGH, TMEM177, SLC8B1, ZCCHC17, RPS16, EMC3, RPS6KA1, SOWAHC, KRTAP2-3, YTHDF1, GRIK5, ATG4B, FZD9,
TRAFD1, EEPD1, RAP1GAP, EDF1, RHBDD2, SMIM40, RELL2, IFT27, RAET1G, TMEM158, CRTAC1, GDF11, IZUMO4, SNX8, AAK1, ACSS2, TBC1D2, ERC2, ALDH3A2, NFKB2, MPP2, HDAC5, SPTAN1, ANKRD29, CHTF18,
ITGAX, ID4, PTTG1, BIRC3, CCS, JMJD6, CNN1, EXT1, ALKBH2, SEC13, NDUFA12, IDH3A, GCDH, CKMT1A, NDRG1, SURF2, LRRC46, EPAS1, SLC9A1, ABAT, RPS7, PITPNC1, MTRF1L, MICU1, IL18,
ETV7, BSG, CD82, BOP1, BAD, HID1, SEPTIN12, ZFP36, NMNAT2, OASL, RND1, GABARAPL2, SPPL2A, VRK3, BIRC2, SLC25A19, PPM1K, GLRX5, KIAA2013, PTGS1, STN1, DRAP1, NTMT1, COQ8A, FCHSD1,
ACYP2, OXLD1, CHST2, GOLT1A, TMEM59L, PRR18, UQCRC1, NLRP1, BCL10, PPP1R14C, DNAJB1, BBC3, ACTN2, RPS15A, IFI6, NKD2, AP4B1, ZNF669, ESRRA, RHEBL1, FBXL15, EIF3K, TMEM52, EHD4, FXYD1,
FLYWCH2, KANK3, PRDX5, ATF7IP2, PRR5-ARHGAP8, SGTB, TMEM255B, TINAGL1, HDDC3, TRPT1, BUD23, RRP9, CDC42EP2, ALDOC, CDH15, PLEKHH2, RNF152, ATP6V1A, OCEL1, FKBPL, SLC35E4, TMEM145, KCNH8, PRSS53, BBS7,
DEPP1, SPOP, CEBPB, RSU1, RHOV, NEFL, CREB3L4, MEGF6, BAIAP3, ZNHIT2, VAPA, PPP1R35, SWI5, ZXDC, TMEM86A, UBE2L6, PCDH1, CLK3, ACBD7, TKT, NDUFS7, CFAP57, PPM1E, MPG, ALKBH5,
CPLX1, RSL24D1, PIP5K1C, DUSP18, C2CD2L, LYPD3, TRMT112, TIAM1, SYNJ2, CD70, CDKN3, RRM2, RGS9BP, NDUFB7, APEH, LRRC23, MGAT4A, ETV4, TPPP, ARHGEF37, STX10, DRC9, GCNT2, TTYH2, MIGA2,
ZNF296, EIF4EBP1, POP7, CXCL3, DBI, CARS2, ACADSB, IMPA2, RALGAPA2, RASIP1, PDHA1, MAPK8IP3, NUDT22, LBHD1, NEDD4L, SGTA, WDR91, FLAD1, HS6ST1, C19orf25, ZNF844, PHLDB3, MED27, QSOX1, BAK1,
RPS8, RGS10, ATP6V1D, SCRT1, COLEC11, SH2D3C, AKR1C3, MAST3, PSMB1, NAT16, GPX3, SCO1, BMP2, TMC6, STMN3, EMILIN2, BRI3BP, ITPKA, SPEF1, TUT1, VAT1, FAM43A, DNAAF2, TXNRD1, SELENOO,
OLFM1, SSR4, RPS21, KIF1B, SPAG9, ZMAT5, FOS, MRPL10, WNT4, SPSB3

Decreased expression (1254):
SERPINH1, NNMT, CLPTM1L, TRIP6, AP1M2, MFAP2, PDLIM1, NUPR1, KRT75, PCLO, GNAS, DTYMK, HSPB1, LSM7, S100A2, TUBA1B, TYMS, RAB34, MDK, HDGF, HRNR, IRAK1, SYNPO, TPM1, RBP1,
PMF1-BGLAP, PHF19, COMT, EDN2, TXNRD2, SCARA3, TMSB4X, SMARCB1, SIRPA, TRPM2, CKAP4, CENPM, LOXL1, CDK4, TGFB1I1, BIRC5, KRT81, MAGED1, SUMO2, C12orf57, GSDMD, CMTM3, PCBD1, UBTF, CRYAB,
TSPO, AXL, NDUFAF8, FHL2, RAB15, GPC1, DNPH1, ANP32B, KCTD15, LOXL4, LRRC41, TFDP1, MMP14, SDC1, COL1A1, CCDC9B, TNNT2, PPP1R14B, HIGD2A, YDJC, FSTL1, PLEKHJ1, C1orf198, STMN1, SORBS3,
TAGLN, CD151, PSMB5, SHISA5, RNASEH1, NFYC, SRMS, COMMD4, PEF1, SPARC, CRTAP, PFN1, SPATS2L, CCDC80, KEAP1, TLE5, MARCKSL1, CC2D2A, KPNB1, PDLIM2, FADS2, KLK6, MBOAT7, COL16A1, CXCL14,
MCM7, ANXA2, CNPY3, KRT80, ADI1, SLC12A7, CHRAC1, TRIM16, CAPNS1, TNNT1, MAF1, RBM3, MRPS7, NDST1, HNRNPD, FIS1, MOV10, TP53I3, CCDC102A, HAPLN1, CSDE1, ANAPC16, MICALL1, PLP2, MYBL2,
NUDT8, KCNMA1, DDB2, HDLBP, RHOBTB3, UNC13D, ARPC1B, CHCHD5, TPGS2, NME4, QPRT, EMP3, PHLDB1, C19orf33, DDX54, SNX17, FUCA2, USP5, MAGED2, CDCA3, ALDH3B1, NT5C, CAMK1, FOXS1, SRI,
PTPRA, MCM5, ZNF428, CPNE2, IFITM3, CCND1, SNRPC, USF2, PARVA, HNRNPUL1, LYRM4, MMP2, ARID1A, ATN1, C8orf82, PTPN18, FOXM1, PTMA, MINDY4, NCF2, MAGED4B, APEX1, HOXC6, NCSTN, UFC1,
ERAL1, HDAC7, XRCC6, NCS1, THY1, HNRNPAB, RHNO1, GNB1, TNRC18, VPS72, RBX1, WDR18, COL4A2, AMIGO2, ITPA, NSD2, HCFC1, ANXA8L1, RPN1, RAB43, UQCC2, ILF3, KCNN4, COMMD7, MCRS1,
NEK6, ARHGEF40, PYCR1, CTSC, RAN, ERG28, EEF1A2, WNT11, DMAC2, BOK, SMG9, PHPT1, FZD2, MMP24, PRR5L, SEPHS1, MISP, VOPP1, MARVELD1, IFRD2, RCN1, SCX, PHGDH, NUCKS1, STRA6,
LIF, CUEDC1, BRK1, CALB2, PIGT, BEX3, REPIN1, GTF3C6, MPDU1, ARFGAP2, SYDE1, FAAP20, MED16, RANBP1, GAS6, PLAC8, SCRN1, MCM3, MRPL49, MRPS18B, ANXA10, PODNL1, PEA15, GSTZ1, RPL30,
ACKR3, ERH, CSE1L, CTSZ, SMARCD1, CDK2AP1, U2AF2, TMEM200C, STAT6, MAB21L4, FLII, UBE2C, PSMC3, C8orf33, EIF6, EWSR1, HOMER3, MKI67, RPS27L, DNAJC5, EI24, SLC6A9, TEF, DNLZ, NT5DC2,
RBM10, ENO1, TOMM22, SAFB, MAP3K20, STOML2, NOL12, HIRIP3, DNAJC8, CHD3, WDR13, CTDSPL, PPP2R1A, HCFC1R1, RCC1L, URM1, SIPA1L1, SALL2, PFKL, MTLN, TUBB6, S100A11, JTB, MAP4K4, SCMH1,
DAZAP1, PPP1R13L, HOXC11, MDFI, MTA3, NF2, ADGRG1, UBE2L3, MED24, ZCCHC3, LYPD1, C6orf15, RARRES2, TUBB, IFITM2, SUN3, NAP1L1, ANXA11, OLFML3, RNF103-CHMP3, DBN1, FIBCD1, SYTL1, PGM1, TP53,
MAPK12, PSMB8, NQO1, HSPBP1, AURKA, TOE1, MEPCE, CALM2, BAX, SPG21, TAF6, NANOS3, CENPF, USP22, HNRNPC, TIMCC, SF3B3, GABARAP, SLC7A11, FMC1-LUC7L2, SLC2A4RG, PTP4A3, BACE2, NDUFS2, ARF5,
CDCA5, CAVIN1, FGF21, SRSF2, SOX12, DTX3, CACNB3, CCT3, RBM8A, CCNI, CMTM7, FXYD6-FXYD2, MZT2A, PDGFC, ACOD1, HDDC2, SACK1H, ING4, BID, MRPL30, TMEM268, NPM1, DPEP3, CTF1, KCNJ3,
C1QTNF6, CMBL, DYSF, BABAM1, AP2M1, LAMC2, SCO2, TRIOBP, TPGS1, DCP1B, GSTM4, LBX2, S100A10, MTCH1, FBXO2, LTBP3, SET, TLN1, TNIP2, TUBA1C, ACTN1, SMG5, NME1-NME2, HNRNPDL, LTBR,
GLI3, PRRC2B, TMEM222, SNX5, TEAD2, EIF2B5, OTUB1, PARP3, ATRAID, CUEDC2, MGAT4B, MANBAL, GLS2, PSMB6, TMED1, SOX18, C5orf46, RAD23A, TIMM13, MUC1, CNN3, RNASE12, SMYD5, YWHAE, ZNF219,
GPX1, CDCA4, LSM4, MSI2, PHLDA3, IGFBP5, MTHFD2, TXNDC5, XRCC5, SSU72, SMIM44, MRPL9, PRMT2, SDR39U1, GPC4, PTBP1, EIF5AL1, TAX1BP3, SUV39H1, DNAJC9, FLRT2, SNRPA, MGAT5B, PAICS, ZNF358,
MICOS10, JDP2, B4GALT2, PCLAF, EDARADD, LZTS2, CTSL, PTRHD1, ZYX, COX8A, ASPSCR1, CTXN1, NDUFS3, ANO2, NPLOC4, IL31RA, PCBP1, TNFRSF1A, HNRNPU, URGCP-MRPS24, TPM2, AIFM2, MLST8, DUS3L, ANAPC15,
MELK, NONO, CNDP2, ABLIM1, PKN1, FOXD1, TAGLN2, MRC2, MSANTD3, PHETA2, MZT2B, APOBEC3B, SNRNP70, GPATCH4, FKBP9, MID1IP1, DUT, TAPBP, SPINDOC, PCOLCE, NADK, VEGFB, HR, ZNF580, BMP4,
NHP2, MCM6, ZNF467, CSDC2, ATP5MF, YBX1, ZFPL1, MYO19, TBKBP1, CHURC1-FNTB, ALPL, POLA2, UBAC1, TCF25, RRM1, GUCD1, FOXP1, ITGB5, FAM111A, SOAT2, NPRL3, TCF7L1, VAMP8, DIS3L, CUTA,
SDC2, DCTN2, ANXA3, GTPBP6, ANO6, CENPN, BCL7C, TMED4, CKS1B, RTL8A, TREX1, MEA1, DDX17, ADAMTS12, SERTAD4, SERPINB6, TRIM28, USP24, SLC25A26, DCHS1, PSMD8, FJX1, CIB2, FRMD6, DHRS11,
NDUFB2, SGCB, BUB1B, C1orf53, WNT5B, NUDT14, PKN2, SSRP1, ASXL1, TIMM17B, LAMA5, SPACA6, TRIR, TMEM101, VPS28, TSPAN6, POMT1, DAAM2, LIMK2, STRN4, DPH5, PHF5A, FEN1, MRPS21, TMEM98,
NUP62, BIRC7, TP73, EVA1A, EMC10, CTDNEP1, PSORS1C1, TUB, WNT6, TRPV4, RPLP0, CAV1, STK25, APOBEC3C, SZRD1, BMP1, C22orf39, ARMC6, FANCD2, TARBP2, OGFOD3, BCAR1, THOC6, SFXN5, ADD1,
LMAN2, CDKN2C, ARPC4-TTLL3, CRABP2, SRSF7, UBE2Z, COMMD1, MTHFD1L, VPS35L, SNAPC5, KRT8, THOP1, CLCF1, SLC35A4, MRPS16, PAPSS2, RAB32, CCNB2, EIF4G2, HINT1, MAPK1IP1L, NFIX, DDX60L, NELFCD, ELAVL1,
GPR176, MYL2, ECH1, MAZ, MYL6, USP25, GPR39, PPP4C, TGFBR3L, RAVER1, RABL6, MMP23B, CENPH, MYRF, FAM219B, KAT5, PNMA6A, GLI2, ST20-MTHFS, BABAM2, PLK1, SPAG7, MSLN, MAGEC1, HMGB2,
CASP4, C1RL, DNPEP, ADNP, CCNB1, PUF60, JPT2, KIF4A, RBMX, JADE1, MTHFD1, BAIAP2L1, DNMT1, DMKN, INPPL1, CDK5RAP2, CDT1, PATZ1, RNF166, IGFBP7, SPAG5, FXYD5, STEAP3, CS, THBS1,
LARP6, UBAP2L, NASP, CCT7, PIEZO1, PDGFRB, PABPC1, ARHGAP31, FST, P3H3, PLCB2, NDUFA9, PCSK7, UQCR10, PARP12, KNSTRN, CAPN2, TCP11L1, ELF4, NAP1L4, NCAPH2, TUSC1, CHST14, COPS6, IL13RA1,
ABCC3, RBMS3, REXO2, MSRA, DEK, TBC1D9B, SHMT2, NME6, RHBDD3, MOB3B, BOD1, SNX12, SENP1, RAB8A, TXN2, BCAT1, ZC3H7B, EFNB3, NEDD8, LMO1, ORAI2, TNNI3, IQSEC2, TAFA5, DYNLRB1,
UNKL, ANXA1, ARHGEF17, POMZP3, PXDN, TGFBI, COMTD1, IGF1R, PARD3, DXO, RUNX2, EFEMP2, E2F1, ADAR, P4HTM, CIAO2A, TSEN15, RNF135, ZNF609, TSPAN17, VPS51, CD276, COPRS, ABHD4, NLRX1,
LAMTOR1, PIGU, CHST3, PLAC9, LRFN4, SAMD1, CDC16, MYCBP2, PIGW, CENPA, TSPAN31, PLS3, PSPC1, PRR11, MFAP5, UCP2, OCIAD2, PTOV1, NFKB1, NDUFC1, TOR1A, LRRN2, CUL4A, FRMD5, CALR,
RHOBTB1, TMEM238, MYO1E, EGLN2, NTM, MRPS14, DDIT4, SFMBT1, RBBP4, RNF187, ZMYM3, KDELR1, C1orf122, PMEPA1, C11orf68, TZMP1, RNF7, CUL7, TACC3, GNL3L, KRT7, MANEAL, FGD1, PSAT1, THG1L,
PEMT, S100A9, ATP5MC2, MRPL14, PLK2, PARP2, SH3BGRL3, DNAJB12, HNRNPA3, SPATA20, CHD1L, CCDC22, DPYSL3, KLHDC3, GKN1, KAZN, ESPL1, ZBED1, SRPX, PPIH, WSB2, PUS1, MXD3, PDAP1, SCHIP1,
SELENOH, UBE2E3, DHRS4, TPM4, SF1, TSPAN4, NME3, HRCT1, TMEM147, SSR2, TGM1, KRT15, FBLN1, EIF2AK4, SDF4, RAD9A, GID8, CDC42, SAMD10, TARDBP, SMAGP, TLNRD1, PDLIM7, DGKH, ZXDB,
IGFBP6, RAB1B, MED22, C11orf58, LMNB2, ARL2, CYTL1, SPRYD4, ORAI3, AK5, GLYCTK, TMA7, SVBP, ITGAE, NIP7, FMNL1, DHRS4L2, EIPR1, SLC4A2, ITFG2, PRNP, PHKB, FBLIM1, UTP20, ZNF827,
CBX5, NR1H2, MED6, FGF1, PPP4R1, ERBB2, NINJ1, TRA2A, KIF2C, MMAB, TSSC4, CAPN1, CLNS1A, IDH3B, AEBP1, OPA3, MVB12B, SPTB, CERCAM, KIF13A, TTF2, MKS1, POLE3, TNFRSF14, CDKN1B,
CCDC50, PDE10A, ZBED11, CGB3, PDIA6, NREP, TACO1, APOL1, IKBKG, PRMT1, CSNK1D, XBP1, GSDME, ACTR3, RAD21, ABCB9, SELENON, PICK1, MED12, KIFC3, OSBPL5, WIZ, RBM5, SLC29A1, GTF2IRD2B,
SH3BP5, LRP3, GSTO2, CDCA8, KXD1, DDTL, MN1, TADA3, PHYHD1, GXYLT2, TMED9, PDIA4, COPZ1, NNT, SLC33A2, UXT, UGDH, ATPAF1, MED28, ATF5, TNS3, ALDH16A1, RASGRF1, ZNF395, DDX56,
WDR1, DMTN, TMCO4, CWC27, SIX5, CERS2, LSMEM2, KIF22, PPP4R3B, RRP36, CSTB, SSC4D, RPRD1B, TADA2B, CCDC188, SH3BP1, HSPB2, MAPKAP1, PRKAR1B, RBFOX2, PPIE, MYOF, ARLN, MRPS11, PRPF8,
MUC12, LRRC4B, MAT2B, IL7R, GP6, SYNCRIP, YJU2, FUS, VSTM1, C1QTNF12, MEX3A, GALNT17, TMEM18, PEX19, PLSCR3, JRK, ATP5MC1, CDC42EP1, YAP1, IQCB1, GALNS, SDK1, TACR1, ARHGAP1, GTSE1,
BAG6, MRPL15, EPS8L2, SUPT16H, PDXK, ANAPC7, C1orf216, HSPE1, SLC35G1, CALD1, TUBGCP3, LRRN1, TCF12, RBL1, PLPP4, IMPDH1, SPATS2, NUTF2, CTPS1, FAM168B, DHX9, TCOF1, GSK3A, TNS1, SF3B4,
PSMG2, HSPB8, RBM4, SSH3, TIMM23, SHKBP1, CZIB, NIPSNAP3A, ERFE, RBM39, PRR22, ZNF787, TLCD3A, RNPS1, FGF11, MRAS, ANGPTL2, MAP3K7CL, AACS, FASN, LRP10, TMEM109, PLOD3, FUT1, IFNGR2,
PEX14, KCTD14, ZNF511, RCCD1, ZBED3, BLACAT1, ZNF384, ABHD12, PIANP, LRMDA, DUSP16, PCBP2, HMX2, RBM19, HUNK, N4BP1, RPL39L, NRP1, RFNG, PTGFRN, APOLD1, TRMU, KCNIP3, CYBRD1, RCC1,
EXOSC6, PARVB, SNRPE, CAPRIN1, EIF2S2, PXMP2, ENTPD6, HUWE1, MSMO1, TMEM97, RPP25L, PHYKPL, PGLS, NUDT1, TRMT5, RNPEP, TBC1D5, HAX1, HEXA, FLOT1, CLIC1, PTGIS, PON2, SDC3, P3H4,
SYT8, NUAK1, IRF2BPL, ATF4, DDR1, ALG14, FAM120A, RARG, CARD11, CCNA2, WDR6, DLG5, DHX37, ORMDL1, RPRD2, TFRC, NYNRIN, NCOR2, LRIG1, UBE2R2, MAP7D1, PTPMT1, PACSIN3, DMAC2L, RPS6KA4,
CPNE1, COL8A1, ARID1B, SRP14, PES1, PRSS8, PLXNB2, SRSF3, PSPH, IVNS1ABP, FASTK, DPP7, RNF220, AHNAK2, PGAM5, ECI1, NUDT3, GMPR2, PCIF1, STAB1, PPM1F, ARSI, CDHR1, TMEM250, STK11IP,
MOB1A, PSMD7, GTF2IRD1, GPR162, SKA2, NUP188, ACP2, UBE2J1, NIPSNAP2, DEPDC1, LOX, TMPRSS4, TMEM39B, NPPB, SPEG, GSTK1, TIMM50, CENPX, CUX1, SAP30BP, RFLNB, USP11, TMSB15B, NSD1, DCTN1,
CIZ1, LAMTOR4, VPS50, PDCD5, OCIAD1, FAM171A1, L3MBTL2, ETF1, CLCN6, MDN1, CGB8, ABHD14B, DIDO1, SLC2A10, TCEAL4, MOV10L1, DPP3, PPP1R8, MRPL37, SARS2, MAGEA3, TM9SF4, SMCO4, SAMD11, CD99,
DHRSX, TNPO2, PPIF, CCN5, MRPS25, ITGB4, LIMCH1, KIF17, VRK1, NIPSNAP1, E2F4, SHOC1, GGA3, GPR87, WNT5A, KIFC1, LIMS2, SRP72, ISY1-RAB43, SLC38A5, KHDRBS1, EPC1, ST6GALNAC5, NDUFS4, UNK,
CXXC5, NISCH, FKBP10, SEPTIN11, DNAJC17, WNT10A, TMEM263, VIM, CUL9, MRPL48, ANKRD2, ETV6, RAB13, CDK16, DNAJC4, CCDC12, SEPTIN9, RMND5B, SERF1A, SNRPB, TUBA3C, YTHDF3, BDH1, ALPK2, MXRA8,
ACAA2, CCNG2, AURKAIP1, RPL15
